Set: MCCC1
Species: Homo sapiens
Database: Harmonizome dataset CM4AI KOLF21J CRISPRi Gene Perturbation Atlas
Description: methylcrotonoyl-CoA carboxylase 1 (alpha). This gene encodes the large subunit of 3-methylcrotonyl-CoA carboxylase. This enzyme functions as a heterodimer and catalyzes the carboxylation of 3-methylcrotonyl-CoA to form 3-methylglutaconyl-CoA. Mutations in this gene are associated with 3-Methylcrotonylglycinuria, an autosomal recessive disorder of leucine catabolism. [provided by RefSeq, Jul 2008] (NCBI Entrez Gene Database, 56922)
Set type: gene perturbation
Association: gene-gene perturbation associations by differential expression of gene A following perturbation of gene B
Measurement: gene expression by RNA-seq

Increased expression (258):
PAX7, LY6G6D, GOLGA6C, HPX, MEIKIN, DOK7, NRAP, PCDHGA2, AGAP2, NHLRC1, AIFM3, CYP26C1, MIP, AGR2, CALR3, ARHGAP36, PON1, FXYD3, WEE2, OR4D9, ZNF98, SLC39A12, PDE6C, C17orf113, GBX1,
FGF7, ST6GALNAC1, TTC22, LCE1E, SLC5A1, PAX2, OR2J2, CELA3B, SKOR1, MAGEB16, NCF1, HGD, OR52H1, SLC46A2, TXNDC8, OR2AG1, PAX3, TUBB8, CNTNAP4, TCP11, LGR5, NPIPA8, IL2RG, ZAP70, MPP4,
KLLN, SP6, ACY3, TMEM82, MAGED4, C19orf67, GPR25, LYNX1, SLC39A5, NCKAP1L, MS4A15, MS4A18, KHDC3L, TTLL2, LACTBL1, CHRNB4, AGA-DT, SLC2A2, TMPRSS7, ADRB1, TNFSF8, ASB9, MAGIX, C15orf62, GATA3,
SYT15, UGT2A1, FMO3, OR10H5, DEFB109B, H2BK1, C20orf204, TUBB8B, CATSPERZ, VXN, CPHXL2, HTD2, GNGT2, PTH1R, MYO18B, SAA1, TSPO2, OASL, ACTL10, ELAVL4, DNMT3L, ERAS, FCER2, FPR3, RAET1E,
CD5, RASL10A, PRB4, RHOXF2, CFAP45, SLC9A3, MIA, PDE1B, TLR7, PDZK1IP1, AMHR2, OR2J1, MAG, PTPRC, CARD16, SCNN1D, HCRT, CSTA, CNR2, LMX1B, LCT, EDN3, RNF112, LRRN4, MRLN,
ZNF132, SERPINB11, TFAP2A, PCDHGB4, CXorf58, SMIM22, OR9Q1, FCN3, ABLIM3, GRK1, TPPP2, CSDC2, MOS, AMN, TRIM7, ITGB3, LGALS12, SIRPG, TEX12, DEFB136, KIAA1210, KLK11, CAPSL, BCO1, SOSTDC1,
PCDHGA3, SLC7A9, MAGEB17, PRSS55, TBC1D26, CWH43, DEFB134, GALNT9, LCP2, GALNT15, SLC36A2, PDK4, OR14A2, SPNS3, IL10RA, IRX3, DSPP, TWIST1, SLC36A3, ZNF804A, C5AR2, SLC10A6, TLDC2, CNDP1, ERAP2,
OR56A3, GPT, ADIRF, ST18, CD53, ZNF841, SYT15B, CTRL, TTC21A, PLA2G4B, GJC3, MORC3, TRHR, PCM1, TMPRSS11E, TINAGL1, GMFB, PYCARD, SPECC1, POLR2J, CCDC196, TRIM2, ARMC12, CCDC163, PRRT4,
MMP19, C11orf52, SMPD4, REC8, C5orf24, ECHDC3, CADPS, TUBGCP3, ACTL8, EPHX3, MAGEE1, USP53, GLA, MARVELD1, LY6G5B, RASGRP3, MUC16, FSAF1, KDM7A, NFIB, RHOB, NOP2, C12orf42, SCN3B, EMC9,
RBM4B, FKBP10, SCNN1A, TRMT5, UBXN8, CKMT1A, GIPC1, NDEL1, RGS7, SNORC, ZNF580, PAMR1, TAF8, DLG1, DNM1L, TPO, FAM91A1, ARL4C, RASA4B, BCL7C, SUSD5, TAMM41, TSPAN14, HES1, GTPBP1,
FUT2, CEP170B, TRIM46, PCDHB16, USP35, BICDL1, GTF2F1, NANOG

Decreased expression (106):
- TRDN (triadin)
- RPL21 (ribosomal protein L21)
- MMAA (metabolism of cobalamin associated A)
- EXO5 (exonuclease 5)
- PCSK1 (proprotein convertase subtilisin/kexin type 1)
- SNX13 (sorting nexin 13)
- DDIT4L (DNA damage inducible transcript 4 like)
- LMOD3 (leiomodin 3)
- KLB (klotho beta)
- HAPLN2 (hyaluronan and proteoglycan link protein 2)
- PROX2 (prospero homeobox 2)
- RBM44 (RNA binding motif protein 44)
- SEZ6L (seizure related 6 homolog like)
- GPRC5A (G protein-coupled receptor class C group 5 member A)
- TLR5 (toll like receptor 5)
- SH3TC2 (SH3 domain and tetratricopeptide repeats 2)
- DAND5 (DAN domain BMP antagonist family member 5)
- ZNF396 (zinc finger protein 396)
- PRR35 (proline rich 35)
- SLC26A4 (solute carrier family 26 member 4)
- SIX1 (SIX homeobox 1)
- NOTCH4 (notch receptor 4)
- C3orf49 (chromosome 3 open reading frame 49)
- GAPDHS (glyceraldehyde-3-phosphate dehydrogenase, spermatogenic)
- PRTN3 (proteinase 3)
- SLC37A2 (solute carrier family 37 member 2)
- NKX3-1 (NK3 homeobox 1)
- AXDND1 (axonemal dynein light chain domain containing 1)
- MESP1 (mesoderm posterior bHLH transcription factor 1)
- SLITRK3 (SLIT and NTRK like family member 3)
- GALNT6 (polypeptide N-acetylgalactosaminyltransferase 6)
- PRIMPOL (primase and DNA directed polymerase)
- PABIR3 (PABIR family member 3)
- FAM47E (family with sequence similarity 47 member E)
- PHOSPHO2-KLHL23 (PHOSPHO2-KLHL23 readthrough)
- FCGBP (Fc gamma binding protein)
- ADGRB1 (adhesion G protein-coupled receptor B1)
- UGGT1 (UDP-glucose glycoprotein glucosyltransferase 1)
- EBP (EBP cholestenol delta-isomerase)
- PET100 (PET100 cytochrome c oxidase chaperone)
- NDUFB6 (NADH:ubiquinone oxidoreductase subunit B6)
- PCGF5 (polycomb group ring finger 5)
- KIF1B (kinesin family member 1B)
- NAP1L5 (nucleosome assembly protein 1 like 5)
- MESP2 (mesoderm posterior bHLH transcription factor 2)
- GRN (granulin precursor)
- PAPPA (pappalysin 1)
- MRPL9 (mitochondrial ribosomal protein L9)
- PPA1 (inorganic pyrophosphatase 1)
- SOX4 (SRY-box transcription factor 4)
- KLHL12 (kelch like family member 12)
- CACNG2 (calcium voltage-gated channel auxiliary subunit gamma 2)
- TTLL9 (tubulin tyrosine ligase like 9)
- SLC3A1 (solute carrier family 3 member 1)
- ALOX12 (arachidonate 12-lipoxygenase, 12S type)
- CLDN15 (claudin 15)
- DNAJA2 (DnaJ heat shock protein family (Hsp40) member A2)
- MTFR2 (mitochondrial fission regulator 2)
- MOB1B (MOB kinase activator 1B)
- SPMIP4 (sperm microtubule inner protein 4)
- FDXACB1 (ferredoxin-fold anticodon binding domain containing 1)
- B3GNT9 (UDP-GlcNAc:betaGal beta-1,3-N-acetylglucosaminyltransferase 9)
- PAQR6 (progestin and adipoQ receptor family member 6)
- MCCC1 (methylcrotonyl-CoA carboxylase subunit 1)
- PTH2R (parathyroid hormone 2 receptor)
- DPYSL4 (dihydropyrimidinase like 4)
- CNBP (CCHC-type zinc finger nucleic acid binding protein)
- GRM5 (glutamate metabotropic receptor 5)
- ECPAS (Ecm29 proteasome adaptor and scaffold)
- CCDC63 (coiled-coil domain containing 63)
- RPS21-DT (RPS21 divergent transcript)
- RNASE4 (ribonuclease A family member 4)
- PPEF1 (protein phosphatase with EF-hand domain 1)
- BCO2 (beta-carotene oxygenase 2)
- ARHGEF15 (Rho guanine nucleotide exchange factor 15)
- NLRC4 (NLR family CARD domain containing 4)
- RAP2B (RAP2B, member of RAS oncogene family)
- ZNF610 (zinc finger protein 610)
- PEX12 (peroxisomal biogenesis factor 12)
- STAG3 (STAG3 cohesin complex component)
- CCT2 (chaperonin containing TCP1 subunit 2)
- GPR75-ASB3 (GPR75-ASB3 readthrough)
- ELOB (elongin B)
- ZNF517 (zinc finger protein 517)
- SAP18 (Sin3A associated protein 18)
- NAP1L2 (nucleosome assembly protein 1 like 2)
- ZNF516 (zinc finger protein 516)
- SIRT1 (sirtuin 1)
- RPL34 (ribosomal protein L34)
- EFR3A (EFR3 homolog A)
- GAS2 (growth arrest specific 2)
- ZDHHC9 (zDHHC palmitoyltransferase 9)
- RBX1 (ring-box 1)
- MT2A (metallothionein 2A)
- GLG1 (golgi glycoprotein 1)
- MMP2 (matrix metallopeptidase 2)
- TRPC4 (transient receptor potential cation channel subfamily C member 4)
- MTM1 (myotubularin 1)
- SLC24A1 (solute carrier family 24 member 1)
- YBX1 (Y-box binding protein 1)
- PSMD13 (proteasome 26S subunit, non-ATPase 13)
- WRAP73 (WD repeat containing, antisense to TP73)
- FGGY (FGGY carbohydrate kinase domain containing)
- MAP2K3 (mitogen-activated protein kinase kinase 3)
- CFAP97 (cilia and flagella associated protein 97)
- ZMAT4 (zinc finger matrin-type 4)
